# Isoconazole

Organism: Homo sapiens
Source: Enrichr library LINCS L1000 Chem Pert Consensus Sigs
Set type: genes differentially expressed after treatment with a drug or compound
Resource: https://maayanlab.cloud/sigcom-lincs/#/Download

Up-regulated or higher (250):
TGFA PCNA TM4SF1 CLIC2 NT5E RRS1 TESK1 IL1R2 CXCL9 GMPS OSBPL10 ISYNA1 BTK CD96 HDAC1 CTSK ACO1 AP2S1 HSPA8 CD7 PIK3CA EVI2A XYLT1 MAGEA6 PLXND1
LGALS2 TYMS TGFB1 KLRC3 FRZB NELL2 STC1 TSC22D1 PLXNB2 JAG1 PIEZO1 PIK3CB HTRA1 NFE2L3 LPAR2 IL7R SLC6A8 METRN EEF1A2 MRPS2 FST PRKACB TFPI2 MBTPS1 ADAMDEC1
CCNB1 PGF STEAP3 RARRES2 RGS13 TFPI ZWINT KLRF1 RELB PPP1R16B SDC1 ZNF395 CCL19 CDCP1 IL27RA MYOF NVL EFEMP1 RAP2A FABP6 LYL1 CD79B HINT1 HSD17B2 PPOX
SLC7A5 MAGEA3 FARSA SLC5A6 LEPR RAB33A EPB41L4B PTTG1 FOXF2 EXOSC4 CLGN CXCL12 COL6A2 PLVAP FTH1 PRDX4 LYPLA1 FKBP4 SPINT2 STAP1 EXT1 CD40 HMGA1 PTPRK CDC20
RAB13 MARCKSL1 CYTL1 P3H2 PDE10A ANPEP DIPK1A CSTA ADGRL4 TSPAN4 PHF10 SOCS1 GDF15 AXL MOCOS KCNS3 PLXNA1 MYBL1 LBP MEST ATXN10 HK2 GNAS EPCAM SLAMF7
ARHGAP22 ANGPTL2 DEGS1 GNG11 NUAK1 MYRF MMP3 STK17A DDAH1 SHB SOCS2 XCL1 PDZD8 MET TMEM158 HLA-DOB BCL2L1 DEPTOR KLRK1 CD44 RTN1 CA2 PRKAR2B CRELD2 DAP
POU2AF1 PLPP3 COMT VNN1 MRPS12 SLC39A14 C1R P2RX5 CLEC10A PLK2 KRT19 DENND1B CR2 GREM1 TTLL12 FGFR2 RHOBTB3 PDE1A PNKP PALM GALNT3 NUSAP1 BIRC3 TOR4A MICALL2
TXNIP REG1A APMAP SH3BP4 PAPSS2 ODC1 TFR2 TM4SF4 HSPA4 TNFRSF11B GPER1 JCHAIN KMO PLPPR1 NMU PERP IGLL1 PDE4A WWOX UFD1 CCNE2 SLC2A1 PTPRF SLCO4A1 LY75
CYP1B1 UBE2S CPOX ARNT2 FUT9 AGRN PITPNC1 WFDC1 SDF4 PDGFC CTBP2 GMDS QSOX1 CHST2 PTGES SHC1 ITFG1 CRTAM TGFBI SHMT2 PPIB CCN3 MAMLD1 PTPRCAP GRK5
CCDC86 PRKCH STK39 LRP8 CEMIP SLC3A1 ID1 PLAU TCEA2 IGHMBP2 FZD2 RRM2 ORC1 CHST15 APBA2 PLA2G4A ERLIN1 IL6 TM9SF3 ADO CXCL13 E2F2 KRT13 KCNJ16 TFAP2A

Down-regulated or lower (246):
CLIC5, EXPH5, ID4, CFI, CEACAM5, CGA, QDPR, MAGT1, S100P, PLBD1, ALDH1A1, KLF5, AGR2, FBLN5, NEBL, DACH1, LRRFIP1, UQCRH, ANXA3, ENDOD1, SLC15A2, S100A12, CRYBG1, GPC3, KLF6,
OXA1L, AAMDC, MGP, ESR1, ACSL3, KLF7, ACOX2, TUBB2B, AOPEP, CDKN1B, C4BPA, IGFBP2, WSB1, MPPED2, IRF9, LRRC17, DOK5, SPP1, EFNA1, PECR, ZNF91, MTMR11, UGCG, NFIC, SRPX2,
PTX3, A2M, TUBB2A, HP, RBP1, GSTP1, SMAD4, FAM107A, RORA, MTUS1, EMX2, IFI27, UPK1A, FGR, GATM, MSX1, S100A9, APOD, FBXW7, TCIM, PPP1R13B, CCR1, PAK1, NFAT5, DMD,
ZNF423, MYH10, HPGD, SYNM, CRABP2, BCHE, ALOX5AP, BBOX1, STK38L, TLR4, CD36, RNASE2, ZNF44, DCP1A, AQP9, STEAP1, DAPK1, NCF2, CTSG, TAF1D, COL1A2, HMBOX1, ASCL1, MAPRE2, WWTR1,
LGALS3, MEIS1, SFTPB, CAPN3, CHL1, SCGB1A1, CLK4, FCER1G, PCDH9, ANXA5, RPS6KA3, RERE, XAF1, BTG2, ASRGL1, BIN1, AQP1, CELF2, TYROBP, KMT5B, SPTSSA, CX3CL1, TNFAIP2, TACC1, GPX7,
BHLHE40, MEOX2, GAB2, RBP4, EBLN2, LRIG1, ETNK1, KIF5C, CEACAM6, ZNF586, AZIN1, PBX1, RBMS1, ADGRA3, FZD3, CYP4B1, CYB5R2, RCAN1, RNF11, ZNF430, FN1, LTF, SELENOP, OXTR, ADGRL2,
GSTA4, FBN2, CDH2, RHOB, FBXL12, FLRT3, ZBTB43, ITGAM, SERPINF1, TLE4, KCTD12, RSRC2, BCAT1, SFTPA2, FKBP3, MAST2, CPM, ERGIC2, TGFBR3, SELL, HMGCS1, MCOLN1, SPARCL1, REC8, HERC5,
FADS2, SFTPC, MAPK13, MSRB2, DIRAS3, COL1A1, MEF2C, CD58, RARRES1, IFI44L, PFN2, NRIP3, OAS3, CRYAB, PRKCB, ARPP19, ATXN1, NYNRIN, OAS1, COLEC12, SLC47A1, IFIT1, SERPINA3, ARHGAP26, HERPUD1,
PEG3, TWIST1, CEACAM1, USP4, UBL5, CALCA, SPAG16, EAPP, TRAPPC3, STXBP2, TTC17, PCP4, NFATC3, SIRT3, AUTS2, DNM1L, SETBP1, MICAL1, NPIPB3, ZNF274, SRC, NSG1, KLF10, SORBS1, BPHL,
LRIF1, GASK1B, ATF3, MS4A6A, ERBB2, ALDH1A2, RNASE3, CXCL14, ZSCAN18, CHRNA1, ELF3, ATP6V1D, ALG8, MX1, NPIPA1, AQP4, FCGRT, PDLIM3, TNFSF10, LAPTM5, CHD9
